BRD-K05804044_AZ-628_A375_24_h_1.11_um
Homo sapiens, Harmonizome dataset LINCS L1000 CMAP Signatures of Differentially Expressed Genes for Small Molecules

Set type: small molecule perturbation
Association: gene-small molecule associations by differential expression of gene following small molecule perturbation
Measurement: gene expression by L1000 assay

Increased expression (186):
1060P11.3 ACTA2 ACTG2 ADD3 ADIRF AGT AHNAK2 ALDH3B1 ALDH6A1 ALDOA ANGPT1 ANXA4 AOPEP APOD AQP1 ASMTL ASS1 ATP1A2 ATP1B1 BBOX1 BEX1 BEX4 BTBD3 C14orf132 C1RL
C3 CAPN3 CCNG2 CEACAM6 CES1 CFB CKB CLDN10 CLIP3 CLU CNN1 COL21A1 CP CRABP2 CRIP1 CRISP3 CRYAB CYFIP2 CYP2B7P DAPK1 DBI DDB2 DDR1 DECR1 DEPTOR
DES DGLUCY DHCR24 DHRS1 EFNA1 EGFL6 EPHX1 ERBB2 ERBB3 F13A1 FADS1 FDXR FGFR3 FNBP1 GABARAP GAS1 GPM6A GPM6B GSN GSTA1 GSTA4 GSTP1 GUSBP3 H2AC6 H2BC5
HCFC1R1 HLA-E HMGN3 HSPA2 IDH1 IFITM1 IGFBP2 IGFBP5 IL6ST IRF9 ISG15 ITGB4 ITPRID2 JUN KAZN KLHL24 KRT19 LAMB2 LCN2 LIMK2 LMO2 LMOD1 LTBP1 MAGED1 MAGED2
MAP7 MATN2 MEF2C MEIS1 METRN MN1 MVP MYH11 MYLK NDRG2 NEAT1 NEFH NEU1 NHERF1 NIPSNAP1 NRCAM NUPR1 OBSL1 OLFM4 OLFML2A ORAI3 OSR2 P4HTM PDLIM4 PGGHG
PHYH PLEKHB1 PLP1 POLD4 PRAF2 PROM1 PTN PYGL QPRT RABAC1 RALGDS RBKS REEP1 RETREG1 RPS4Y1 RRAD S100A4 S100P SCCPDH SCD SCGB1A1 SCRG1 SECISBP2L SELENBP1 SELENOP
SEMA3B SERPINA3 SERPINA5 SLPI SNAP25 SOX2 SOX4 SPAG4 SPATA20 SSPN ST6GAL1 ST6GALNAC2 SULT1A1 SULT1A2 SYT11 TAC1 TAGLN TM7SF2 TMED10 TMEM135 TNS1 TOB2 TPD52L1 TPM2 TRIM22
TSPYL4 TST TUBA1A TXNL4B VAT1 VGLL4 VPS28 WDTC1 WIPI1 YPEL5 ZSCAN31

Decreased expression (126):
- ANXA3 (annexin A3)
- RNF126 (ring finger protein 126)
- SCML1 (Scm polycomb group protein like 1)
- ALDH1A3 (aldehyde dehydrogenase 1 family member A3)
- HMGA2 (high mobility group AT-hook 2)
- CEMIP2 (cell migration inducing hyaluronidase 2)
- CDCA4 (cell division cycle associated 4)
- SEH1L (SEH1 like nucleoporin)
- SPRY2 (sprouty RTK signaling antagonist 2)
- GTPBP4 (GTP binding protein 4)
- CST7 (cystatin F)
- WDR3 (WD repeat domain 3)
- UAP1 (UDP-N-acetylglucosamine pyrophosphorylase 1)
- UCK2 (uridine-cytidine kinase 2)
- IGHM (immunoglobulin heavy constant mu)
- TRIP13 (thyroid hormone receptor interactor 13)
- TFRC (transferrin receptor)
- HSPD1 (heat shock protein family D (Hsp60) member 1)
- STX1A (syntaxin 1A)
- NR1H2 (nuclear receptor subfamily 1 group H member 2)
- ARHGDIA (Rho GDP dissociation inhibitor alpha)
- EPHA2 (EPH receptor A2)
- IGFBP3 (insulin like growth factor binding protein 3)
- EIF5A (eukaryotic translation initiation factor 5A)
- LPL (lipoprotein lipase)
- CHORDC1 (cysteine and histidine rich domain containing 1)
- MCM4 (minichromosome maintenance complex component 4)
- CAPN15 (calpain 15)
- SMURF2 (SMAD specific E3 ubiquitin protein ligase 2)
- USP1 (ubiquitin specific peptidase 1)
- MMP9 (matrix metallopeptidase 9)
- CD24 (CD24 molecule)
- NOLC1 (nucleolar and coiled-body phosphoprotein 1)
- COL4A1 (collagen type IV alpha 1 chain)
- POLR1G (RNA polymerase I subunit G)
- MTHFD2 (methylenetetrahydrofolate dehydrogenase (NADP+ dependent) 2, methenyltetrahydrofolate cyclohydrolase)
- EFHD2 (EF-hand domain family member D2)
- IGKC (immunoglobulin kappa constant)
- UPP1 (uridine phosphorylase 1)
- DNAJC9 (DnaJ heat shock protein family (Hsp40) member C9)
- SPRY4 (sprouty RTK signaling antagonist 4)
- FN1 (fibronectin 1)
- FKBP11 (FKBP prolyl isomerase 11)
- TNFRSF12A (TNF receptor superfamily member 12A)
- ETV1 (ETS variant transcription factor 1)
- FCN1 (ficolin 1)
- SRM (spermidine synthase)
- ITGB5 (integrin subunit beta 5)
- BAG3 (BAG cochaperone 3)
- RRS1 (regulator of ribosome synthesis 1)
- MRTO4 (MRT4 homolog, ribosome maturation factor)
- CSGALNACT1 (chondroitin sulfate N-acetylgalactosaminyltransferase 1)
- MELK (maternal embryonic leucine zipper kinase)
- NETO2 (neuropilin and tolloid like 2)
- RRM2 (ribonucleotide reductase regulatory subunit M2)
- STK17A (serine/threonine kinase 17a)
- PLAUR (plasminogen activator, urokinase receptor)
- FABP5 (fatty acid binding protein 5)
- PHLDA2 (pleckstrin homology like domain family A member 2)
- DEK (DEK proto-oncogene)
- JCHAIN (joining chain of multimeric IgA and IgM)
- ELK3 (ETS transcription factor ELK3)
- WSB2 (WD repeat and SOCS box containing 2)
- YRDC (yrdC N6-threonylcarbamoyltransferase domain containing)
- TCL1A (TCL1 family AKT coactivator A)
- ENOPH1 (enolase-phosphatase 1)
- DKK1 (dickkopf Wnt signaling pathway inhibitor 1)
- NOP16 (NOP16 nucleolar protein)
- RNF6 (ring finger protein 6)
- PHLDA1 (pleckstrin homology like domain family A member 1)
- FEN1 (flap structure-specific endonuclease 1)
- SYNCRIP (synaptotagmin binding cytoplasmic RNA interacting protein)
- HSPA8 (heat shock protein family A (Hsp70) member 8)
- SLC16A1 (solute carrier family 16 member 1)
- MICB (MHC class I polypeptide-related sequence B)
- MICAL2 (microtubule associated monooxygenase, calponin and LIM domain containing 2)
- HSPH1 (heat shock protein family H (Hsp110) member 1)
- ETV4 (ETS variant transcription factor 4)
- EGR3 (early growth response 3)
- CYBB (cytochrome b-245 beta chain)
- SEMA3C (semaphorin 3C)
- SLC20A1 (solute carrier family 20 member 1)
- UBE2C (ubiquitin conjugating enzyme E2 C)
- CDC25A (cell division cycle 25A)
- GAL (galanin and GMAP prepropeptide)
- CDC6 (cell division cycle 6)
- DUSP6 (dual specificity phosphatase 6)
- TM4SF1 (transmembrane 4 L six family member 1)
- DSCC1 (DNA replication and sister chromatid cohesion 1)
- GINS2 (GINS complex subunit 2)
- PPARG (peroxisome proliferator activated receptor gamma)
- MCM10 (minichromosome maintenance 10 replication initiation factor)
- FASN (fatty acid synthase)
- COL4A2 (collagen type IV alpha 2 chain)
- EIF1AX (eukaryotic translation initiation factor 1A X-linked)
- LMNB1 (lamin B1)
- LYZ (lysozyme)
- ENO1 (enolase 1)
- THBS1 (thrombospondin 1)
- RFC3 (replication factor C subunit 3)
- CCDC86 (coiled-coil domain containing 86)
- GZMK (granzyme K)
- POLE2 (DNA polymerase epsilon 2, accessory subunit)
- PBK (PDZ binding kinase)
- CCND1 (cyclin D1)
- IL2RG (interleukin 2 receptor subunit gamma)
- TLR4 (toll like receptor 4)
- PPIF (peptidylprolyl isomerase F)
- ADAM9 (ADAM metallopeptidase domain 9)
- MYBL1 (MYB proto-oncogene like 1)
- PLBD1 (phospholipase B domain containing 1)
- BIRC2 (baculoviral IAP repeat containing 2)
- NT5E (5'-nucleotidase ecto)
- IER3 (immediate early response 3)
- RFC2 (replication factor C subunit 2)
- IGL (immunoglobulin lambda locus)
- TMPO (thymopoietin)
- GZMB (granzyme B)
- CCNA2 (cyclin A2)
- FOSL1 (FOS like 1, AP-1 transcription factor subunit)
- CD36 (CD36 molecule (CD36 blood group))
- MAFF (MAF bZIP transcription factor F)
- DUSP4 (dual specificity phosphatase 4)
- DTL (denticleless E3 ubiquitin protein ligase adapter)
- CENPU (centromere protein U)
- EXOSC2 (exosome component 2)
